BRD-K17753780
Homo sapiens, Harmonizome dataset LINCS L1000 CMAP Chemical Perturbation Consensus Signatures

Set type: small molecule perturbation
Association: gene-small molecule associations by differential expression of gene following small molecule perturbation
Measurement: gene expression by L1000 assay

Increased expression (215):
IL36G, ASCC3, SNTB1, ITGA4, SLAMF7, RSF1, FLOT1, CCDC198, FUT1, SLC9A7, PSG3, NABP1, TBCB, GTF2F2, GNAT2, FTSJ1, PIP, PLK2, ANKRD27, HECW1, ZNF146, ARSJ, WDR3, ALDH7A1, EXOSC1,
IMPG1, CDK14, RBM8A, IL37, LRRC8D, COX10, CER1, AMOTL2, ALG8, GLRA3, SKIC3, CFB, PHF24, CNPY3, CMA1, RNF220, AGL, SCGB2A2, SH3TC2, UXT, CX3CR1, TRIP6, GRM8, NOL10, DPYS,
HCN2, DEFB4A, TES, AP1M2, SNHG3, SLC34A2, UBE3B, RAP1GDS1, HTR1F, KRT75, SPAG7, RCAN2, NUDT15, SARS1, EIF4G2, DDX41, MYH8, DPP4, COL4A1, SH2D3C, KRT23, TRPC3, SLC17A1, RAP1A, GALNT10,
ACTR3, IFNA6, TIMP1, CDC14A, PRR16, VGLL3, RAB1B, IFITM2, RTN2, MYH3, PTPRG, ST6GAL1, NR1H2, GBP1, SCARF1, MEST, ZNF132, SEH1L, CAPZA1, MYBPC2, CYTIP, PRKCI, BYSL, KCNB2, MACF1,
CDKL1, CYP3A7, DMAC2, TNFRSF17, GP2, CRIM1, PSTPIP2, ACSL4, KNL1, FKRP, ADAMTS1, IL3, CNGB3, MARCKS, ABCE1, PRKN, FBXW2, OXTR, NACA2, TRIM22, ADAM19, PSG6, FAM30A, PSG7, LASP1,
OPA1, HLA-F-AS1, PTPN11, CRNKL1, CYSLTR1, CMKLR2, FUT8, NARS2, RBM15B, SELL, NCOA2, PHACTR1, RRP15, ERAP1, SPG21, OPA3, ATG10, CST2, TOR4A, SLCO1B1, SLITRK5, TNNT2, TRPM1, ANGPTL3, RABIF,
YARS1, PPP4R1, PARVB, IFITM3, AKR1C4, DDX11, HTR2C, APOBEC3A, PTGER2, KRT14, OLFML2A, ZBED2, NR4A2, SOCS3, NHLH2, RPL7, CARD9, GRAMD2B, TCHH, KDR, ARHGAP22, SRR, RBMY2FP, SLC12A6, SERBP1,
ADGRF5, RBMS3, PTP4A3, KRT12, PTP4A2, STRN4, KCNJ2, GSDME, CNGB1, MTHFD1, GNPAT, KARS1, KRTAP1-1, WDR7, TNFSF15, PFKM, CCDC28B, BPNT1, TNIP3, TFB2M, MMP10, WIZ, CYP4A11, WDR18, GIMAP6,
ADGRA2, SH2B3, LPAL2, HNRNPA3P1, FANCL, YWHAE, INSL3, PSG9, ACTC1, ATP11B, ZBTB38, DOCK2, PPL, CDH6, ZNF81

Decreased expression (212):
RAMP1 SLC26A10P SULT1A1 CBFA2T2 PCSK1N SPAG11B BMP8A TTLL3 RETREG1 SH2D1A ALPG H2AC25 RHPN1-AS1 LRRFIP2 ACADS SULT1A2 HOXD11 CIDEC C2orf72 FGFR3 DPP6 HGSNAT SMOX NPL CSGALNACT1
MST1 ACACB ST14 MAFB HOXC4 RBMX2 IFT52 MARCHF2 CRAT LZTFL1 CADM1 CHAF1B PARD6A KIF5C GALNT12 BCORL1 GDPD3 GNAZ FOXG1 H2BC13 OAZ2 CA8 SMO GALNS CLCN7
ATP1B3 SLC35E3 CLDN15 PHKG2 CIB1 KDM7A RAB5IF NKIRAS2 CLMN MT1M EFHC2 ZFHX2 ZNF75D RNFT2 ABHD3 ARF5 PLCG1 POR MAFG H1-10 RETSAT C1orf35 AP3S2 WIF1 NXPH4
LRCH4 FUCA1 TSNAXIP1 DUSP8 GMCL1 ADCY6 MYO5C RNASEL ZNF767P MTCH2 NINL ING4 SCAND2P CEP290 TFDP2 CETN2 AGBL2 PLEKHA1 TIMP2 TMED3 DNTT KRT85 ZNF771 RAD9A CALU
GLUL FKBP6 PIP4K2C HRK AQP7 UFD1 PEX11A SOBP LYRM9 DEF8 FCGRT EDN3 DLX2 TRMU ZDHHC14 POLR2J DGAT1 POU2F2 COL9A3 GCHFR TMEM134 MKS1 GOLGA7 NSUN3 DGKG
FOXC1 TRNAU1AP MZT2A GUK1 SOD1 DPF1 LCMT1 MT1F NUP107 MGST3 INSL4 CPVL IRF5 ADTRP EBLN2 FLRT1 NEIL3 TST PMS2P3 NAAA EFNA4 CHMP2B DLX5 GIT1 HPCAL1
MSX1 HTR2B NHERF4 MEPE DYRK4 PARP12 GDE1 PPIC ANKMY2 GPS1 TMEM127 ASCC1 MAGEB2 NMB H2AC14 CTDSP2 ABHD4 BAIAP3 CHCHD2 MXD4 NOL4 ABCG2 ACTL8 XYLB PRELP
NCAPH CEBPE BTRC HADHA TMBIM1 DYNLRB1 PMM1 DCTN2 ZFYVE21 TPPP HIRA LOXL3 CRYL1 BFAR SLIT1 CD1C ZNF516 NDUFB8 MLXIP SPACA9 PRSS3 CEBPA ID2 RPS9 HAND2-AS1
GLB1L2 SLC5A2 SGK2 PRIM1 FAM120C LUZP4 BBOF1 DIP2C UCKL1 SFRP4 CD9 DENND4C
